Organism: Homo sapiens
Source: Harmonizome dataset NIBR DRUG-seq U2OS MoA Box Gene Expression Profiles
Set type: drug perturbation
Association: gene-drug perturbation associations by differential expression of gene following drug perturbation
Measurement: gene expression by RNA-seq

Increased expression (8):
- RPS18 (ribosomal protein S18)
- RPS14 (ribosomal protein S14)
- MYL2 (myosin light chain 2)
- RPL18A (ribosomal protein L18a)
- URGCP-MRPS24 (URGCP-MRPS24 readthrough)
- UQCR10 (ubiquinol-cytochrome c reductase, complex III subunit X)
- GNG5 (G protein subunit gamma 5)
- RPS16 (ribosomal protein S16)

Decreased expression (3):
SPTLC1, ZC3HC1, LPP

Gene list: CB-44-RT90_0.01uM
Dose=0.01uM, Pivagabine, CRF Receptor Antagonists targeting CRHR1, CRHR2 (Novartis, 68888)
Link: https://pubchem.ncbi.nlm.nih.gov/compound/68888
